# AF-41-BY55_1uM

Organism: Homo sapiens
Source: Harmonizome dataset NIBR DRUG-seq U2OS MoA Box Gene Expression Profiles
Set type: drug perturbation
Association: gene-drug perturbation associations by differential expression of gene following drug perturbation
Measurement: gene expression by RNA-seq

Dose=1uM, Diethylstilbestrol, Chloride Channel Blockers;Estrogen Receptor (ER) Agonists targeting ESR1, ESR2 (Novartis, 448537)

Increased expression (2):
RPL34, TIMM8B

Link: https://pubchem.ncbi.nlm.nih.gov/compound/448537
